Organism: Homo sapiens
Source: Enrichr library L1000 Kinase and GPCR Perturbations
Set type: genes differentially expressed after knockdown, knockout, mutation or overexpression of the named gene
Resource: https://clue.io/

Up-regulated or higher (300):
AAK1, ABT1, ACKR5, ADAMTS13, ADARB1, ADPRH, AIMP1, AKAP13, AKAP5, AKAP6, ALX3, ALX4, ANKRD2, ANXA2, ARHGAP33, ARHGEF15, ARHGEF38, ARHGEF4, ARMC6, ASMTL-AS1, ASPSCR1, ATF7, ATP1B4, ATP5MC2, ATP5PO,
ATP6V1D, ATXN8OS, B4GALT2, BACE2, BMP6, BTK, BTN2A2, BTRC, CACNA1S, CACNB1, CACNG1, CALCR, CAMK2A, CAMKK2, CBL, CCDC71, CD28, CDKL1, CEACAM4, CELF3, CEP152, CGGBP1, CIITA, CLDN17, CLN6,
CLPP, CPN1, CSH2, CTRL, CUTC, CYP2A13, DHX30, DIPK2B, DNAJC4, E2F4, EAPP, ECE2, EEF2KMT, EFR3B, EGFL7, EMG1, EMX1, EPHA5, EPM2A, ERG, EXOG, EXOSC7, FABP2, FANCE, FARS2,
FBP2, FGF22, FGF3, FGGY, FLJ11710, FLJ42627, FLT1, FLT4, FOXN3, FOXO4, FSTL4, FUT9, GABRG2, GAD2, GALR3, GBX1, GCGR, GCKR, GCNT2, GDF15, GFOD2, GH1, GH2, GMEB1, GOLGA6A,
GP9, GPATCH4, GPR161, GPR31, GRIP1, GSTCD, GUCY2D, H3C1, H4C7, HAP1, HAUS5, HCN4, HDDC2, HMX1, HRC, HSF4, HTR1A, HTT, HYDIN, IDE, IKZF4, JPH2, KCNAB3, KCNC4, KCNH4,
KCNJ9, KIR2DL1, KIR2DL4, KIR2DS1, KIR2DS4, KIR3DL3, KLK13, LARP7, LDB3, LIMK1, LINC00652, LOC100128640, LOC100131510, LOC100131532, LOC647070, LPA, LRCH1, LRTM1, LTK, LYZL6, MAML3, MAPK11, MC3R, MEF2C, MMP20,
MRPL46, MSRA, MTMR8, MTNR1A, MTOR, MUS81, MUSK, MYF5, MYO7B, MYOG, MYOZ3, N4BP2L1, N4BP2L2-IT2, NDST3, NFKBIL1, NFRKB, NOC4L, NOS1, NPAT, NPC1, NRF1, NRXN1, OPRD1, OR10C1, OR12D2,
OR7E156P, PACC1, PAX1, PAX3, PBRM1, PCDHGA11, PDE4C, PDLIM7, PIWIL1, PIWIL2, PKDREJ, PKMYT1, PLA2G2E, PLP1, PMFBP1, POLD1, PPP1R3A, PRKCG, PRO2964, PRPF31, PRPS1L1, PRRG2, PTGS2, PVT1, PWAR5,
RAP1GAP, RAPSN, RECQL4, REG1CP, RGS12, RHOT2, RMND5B, RPL10, RPL27, RPL3L, RPS2P45, RPS3A, RRP1, RSPH6A, RUSC2, RXFP3, SCAND2P, SCAPER, SCN2B, SEMA7A, SETD4, SGCB, SGCD, SIGLEC7, SIVA1,
SKIC2, SKIC8, SLC16A10, SLC19A1, SLC22A14, SLC25A20, SLC49A3, SLC5A4, SLC6A7, SNRPA1, SNTA1, SNU13, SNX29, SORBS1, SPIDR, SPTB, SSTR3, SSX7, STK38, SUGP1, SYNE1, SYT12, TAP2, TBC1D22A, TBC1D30,
TBL1Y, TBL3, TBX6, TEDC2, TEX11, TEX41, THOC5, TIMM50, TIMM8A, TKFC, TMEM161A, TMEM208, TMEM74B, TMEM8B, TNRC6B, TRADD, TRAIP, TRAV8-3, TRBC2, TRIM48, TRMU, TROAP, TSR1, TUB, UBE3A,
UBXN1, UCP3, UNC93A, URB1, USP34, VEGFB, VPS13D, VWA7, WDR73, WNT1, WSCD2, XRCC6, ZBTB7B, ZC3H7B, ZCCHC4, ZFAND6, ZKSCAN3, ZNF234, ZNF287, ZNF384, ZNF613, ZNF76, ZNF771, ZNRF4, ZSWIM8

Down-regulated or lower (300):
HOXA2, FGF23, NFYB, ADAM5, DNAH9, CCDC33, CSF2, MLXIP, SENP5, MAP1A, MRE11, WHRN, KCNB2, ONECUT1, LOC100507164, LOC441601, CFAP410, FETUB, RPL41, GUCY1B2, FAM182B, OSGIN2, TXLNG, OR7C1, LPAR3,
MKRN3, STX2, TGM5, TBR1, UNC50, PSMD14, TLX1, PCDH11X, SAYSD1, KIR3DX1, DENND2A, RHO, CADPS, NTNG1, HTR1E, SLC18A3, HTR3B, KMT2D, CDH8, RBMY2FP, USP12, MTSS2, KLHL36, BLMH, GABRA3,
GP5, TAS2R10, MAFK, GLP1R, HROB, CHRNA4, DECR2, POM121L2, MTMR4, PCDHA2, DNAJB12, TBC1D29P, CCDC181, MPL, OTULINL, YME1L1, SLC16A8, H2BC15, PTPN6, HTR7, COX11, WDCP, IGH, STMN3, LIPT1,
ABCA2, OR10H1, HK1, OR7E19P, SERGEF, ICMT, CPLANE1, RPS27, RNF111, USP39, IL3, SLCO1A2, P2RX3, PRKCA, RPS18, TLX2, SOX14, GTPBP1, TRIO, OTUD7B, CLDN9, PSEN2, TRIM3, POU3F4, TXNDC9,
GFRA2, PIN1P1, SPATA31C2, CPLANE2, EVI5, SACK1E, STAMBPL1, OCM2, ZBTB14, SLC6A2, PPARD, LCOR, ABO, DGCR11, DELEC1, CYSLTR1, UBQLN3, PPP2R5D, NFYA, RPL21, GJB3, PPIA, GRM8, GYPB, WRNIP1,
ADCK2, MSH3, SPACA1, TOGARAM1, ELOVL5, USP49, ZNF41, ZFX, OR10H2, PEX6, KHDC4, PFKFB2, SPICE1, PHF3, ZNF286A, LOC100129648, CENPO, MCF2, SMC4, MYCNOS, GABRR1, GFOD1, IFNA2, CRHR2, TMEM209,
KCNQ3, HES2, DPP3, LPAR4, MSI1, GBX2, TNNI3K, NPDC1, CACNG5, PVRIG, HNF1A, ENTPD2, DNAI2, KIAA1654, IFT54, SERPINB10, RNF6, ELK1, HOXB9, TBX5, RPL7A, DNM1, FZR1, CASR, TEX2,
TRMO, DIAPH2-AS1, ULBP1, TSSK1B, AANAT, TRPA1, TBCD, CPSF6, NECTIN1, EEF1A1, RNF8, KANSL3, BNIP3, PTPN1, MOCS3, MKRN7P, ASIC4, TP53I11, DOT1L, SQLE, CACNA2D1, EYA3, ZBTB3, B4GALT1, SQSTM1,
ATP8B3, CCDC40, SLC18A1, ITGB4, OPRM1, S100A5, TAAR3P, PLAGL2, DCAKD, AMELY, ABRAXAS2, DNAJC6, ARK2N, SLC19A4P, HACD3, ACVR1B, PCDHA3, HIF1A, NPHP1, LOC51145, ZNF142, PAQR5, CDK5R2, POLG2, BRAP,
HRH4, BMP15, GFM1, AVPR2, OR2W1, NKX3-1, IFNA5, CPLX2, IFNA1, CAPN5, PIK3R4, SLC67A2, KCNJ14, RASAL2, SMIM2, ANKMY1, SLC35F6, GFOD3P, ZNF343, CTAGE1, ID2B, CYCS, RNLS, ATG10, TAF4,
ANKRD53, ADAM20, RPS13, SMAD6, EPB41L5, CHRM5, GRIK1, TAS2R16, METTL13, WNT7A, CHRM2, NMUR1, RPLP0, IGF2BP2, CANT1, PHOX2A, E2F1, HNRNPUL2, GPR107, PCSK7, CAMSAP1, RHAG, TSGA10, MAPK8IP1, RPL23A,
FAM163A, RRH, SSX2IP, L1CAM, XCR1, POTEKP, HS3ST3B1, RPS4X, BMP8B, CACFD1, TBL2, ZXDB, TAF7L, MC5R, CFAP74, PMS2P4, KCNH2, FAM182A, TDRKH, DERA, PARP11, DOCK5, DHRS7, OR2B2, DGCR6L

Gene set: NR2C1 knockdown 96h HCC515
